Organism: Homo sapiens
Source: Enrichr library LINCS L1000 Chem Pert
Set type: genes differentially expressed after treatment with a drug or compound
Resource: https://clue.io/

Up-regulated or higher (46):
ADH5 AOX1 APOE ARHGAP28 BATF CA12 CACYBP CBFA2T2 CDH3 CDK2 CFAP68 CHD1L CHRDL1 CHRNA9 CIZ1 CLCN7 CLEC4A CLPX CLTA COL1A1 CRISP1 DCTD DKFZP434A062 DLGAP1 DLGAP4
DNAJC9 DSG2 E2F4 EP400 EPPK1 ESR1 FAM53C GMNN GNB5 GTF2H3 HMBS IL13RA1 ITGB5 LMO4 MARS1 MSH6 NAXD PLCE1 PLEKHH3 PWP1 SPP1

Down-regulated or lower (19):
- REEP4 (receptor accessory protein 4)
- TRAM2 (translocation associated membrane protein 2)
- ADSS2 (adenylosuccinate synthase 2)
- PFKL (phosphofructokinase, liver type)
- AGER (advanced glycosylation end-product specific receptor)
- RAB27A (RAB27A, member RAS oncogene family)
- ZNF83 (zinc finger protein 83)
- IGFBP1 (insulin like growth factor binding protein 1)
- DNAJC4 (DnaJ heat shock protein family (Hsp40) member C4)
- RPA1 (replication protein A1)
- RREB1 (ras responsive element binding protein 1)
- GNAT1 (G protein subunit alpha transducin 1)
- ATP8B2 (ATPase phospholipid transporting 8B2)
- ARRB2 (arrestin beta 2)
- FAM149B1 (family with sequence similarity 149 member B1)
- ATP6V1E1 (ATPase H+ transporting V1 subunit E1)
- RNPS1 (RNA binding protein with serine rich domain 1)
- GP9 (glycoprotein IX platelet)
- NPEPL1 (aminopeptidase like 1)

Gene list: CPC017 HEPG2 6H-fit-10.0
